Plasmodium falciparum_human_placenta, inflamed, chronic malaria, no prior infection control_GSE7586_microbe:343
Homo sapiens, Enrichr library Microbe Perturbations from GEO

Study: GSE7586
Set type: genes differentially expressed after infection
Resource: http://www.ncbi.nlm.nih.gov/geo/

Up-regulated or higher (409):
ABRACL, ACP5, ACSL1, ADA, ADA2, ADAMDEC1, ADAP2, ADGRE1, ADGRE2, ADORA3, AIF1, AIM2, ALDH1A1, ALDH2, ALKAL2, AMD1, AMOTL2, ANKRD22, ANO3, APBB1IP, APH1B, APOBEC2, APOBEC3A, APOC1, AQP9,
ARHGAP15, ARHGAP45, ARHGDIB, ARMCX6, ARRB2, ATP1A4, ATP1B1, BABAM2-AS1, BBOX1, BBOX1-AS1, BCAT1, BCL2A1, BEX1, BEX2, BIN2, BLNK, BTK, BTN3A2, BTN3A3, C12orf75, C16orf54, C1orf162, C1QA, C1QB, C1QC,
C1S, C3, C3AR1, C5AR1, CA4, CALHM6, CAPG, CARD8-AS1, CARD9, CASP1, CASTOR1, CCL18, CCL3, CCL4, CCL5, CCL8, CCNE2, CCR1, CCR2, CCR5, CCR7, CCRL2, CD163, CD180, CD1D,
CD2, CD300A, CD300LF, CD302, CD37, CD38, CD3D, CD48, CD52, CD53, CD72, CD74, CD83, CD84, CD86, CDA, CDC42SE2, CENPE, CFAP263, CFH, CFHR1, CGB5, CHI3L2, CLEC4A, CLEC7A,
CLIC2, CMPK2, CORO1A, COTL1, CREBL2, CTSB, CTSC, CTSH, CTSS, CX3CR1, CXCL10, CXCL13, CXCL16, CXCL9, CXCR4, CYAT1, CYB5R4, CYBB, CYP51A1, CYTIP, DDX3Y, DEFA3, DHCR24, DLX6-AS1, DOCK10,
DOCK2, DRC9, EEIG2, EGR2, EIF1AY, ELOVL4, EMP3, EOMES, EVI2A, EVI2B, FABP4, FBP1, FCER1G, FCGR1CP, FCGR3A, FCGR3B, FCN1, FERMT3, FGL2, FGR, FKBP5, FOS, FPR3, FRG1BP, FTH1,
FTH1P5, FTL, FYB1, G0S2, GALC, GAPT, GBP1, GBP5, GCH1, GIMAP2, GIMAP7, GKN1, GLA, GLCE, GLIPR1, GLIPR2, GLUL, GMFG, GPAT2, GPIHBP1, GPR137B, GPR160, GPR171, GPR18, GPR65,
GREM2, GSAP, GTSF1, GZMA, GZMB, GZMK, H1-2, H2AC8, H2BC8, HAMP, HAVCR2, HBD, HBM, HCAR3, HCK, HCLS1, HEMGN, HK3, HLA-A, HLA-B, HLA-DMA, HLA-DMB, HLA-DPA1, HLA-DPB1, HLA-DQA1,
HLA-DQB1, HLA-DRA, HLA-DRB1, HLA-DRB5, HLA-DRB6, HLA-F, HMOX1, HSD17B11, HTRA4, ID2B, IFI44, IFI44L, IFIT1, IFIT3, IGHG2, IGHV3-23, IGHV4-59, IGK, IGKC, IGKV1OR2-108, IGKV3D-15, IGKV4-1, IGL, IGLL3P, IGLV1-36,
IGSF6, IL10RA, IL13RA2, IL18, IL1B, IL21R, IL2RB, IL2RG, IL7R, INHA, INSIG1, IRF8, IRF9, ISG20, ITGAL, ITGB2, JCHAIN, KIT, KLRC1, LACTB, LAP3, LAPTM5, LBH, LCK, LCP1,
LCP2, LEP, LHFPL2, LILRA2, LILRA3, LILRB1, LILRB2, LINC01119, LOC100132735, LOC100133583, LOC100508342, LOC100509635, LOC100510495, LOC283357, LOC286052, LOC652493, LPXN, LRRC25, LRRK2, LST1, LTA4H, LXN, LY75, LY86, LY96,
LYZ, MAFB, MALL, MARCHF1, MARCO, MFSD1, MMP1, MMP24OS, MNDA, MPEG1, MS4A7, MT1E, MT1F, MT1H, MT1HL1, MT1X, MT2A, MX1, MX2, MYO1F, NAPSB, NAT2, NCF1, NCF1C, NCKAP1L,
NKG7, NLRC4, NLRC5, NPC2, NPR3, NR1H3, NRBF2, NRIP1, OAS1, OAS2, OSMR, PAK6-AS1, PAPPA2, PAPSS1, PARP12, PCK2, PDGFD, PFKFB3, PIGB, PIK3AP1, PILRA, PLEK, PLEKHG1, PPBP, PPIL3,
PRKCB, PSMB8, PSMB8-AS1, PSMB9, PTGER4, PTPRC, PYCARD, QPCT, RAC2, RARRES1, RASSF5, REL, RGS1, RGS18, RGS2, RPS4Y1, RSAD2, RTN1, RTP4, S100A12, S100A4, S100A8, SAMD9L, SAMHD1, SAMSN1,
SASH3, SERPINA1, SERPINI1, SGTB, SH3BGRL, SH3BGRL3, SHTN1, SIGLEC10, SIGLEC12, SLA, SLAMF7, SLAMF8, SLC7A7, SLCO2A1, SMAP2, SMCO4, SMIM5, SOD2, SORL1, SPDYE1, SPOCK1, SQOR, STAT1, STAT4, SUCNR1,
TAC3, TAP1, TARP, TBXAS1, TDRD12, TFEC, THEMIS2, TLR1, TLR2, TLR8, TMEM38B, TMPRSS3, TNFAIP2, TNFAIP6, TNFSF13, TNFSF13B, TNMD, TRBC1, TRBC2, TRDV3, TREM1, TRGC2, TRIM22, TRIM58, TRIP4,
TTC32, TYROBP, UBD, UBE2L6, UCP2, UPK1B, VMA22, VOPP1, ZC3H12D

Down-regulated or lower (191):
ACTG2 ACVRL1 ADAMTS3 ADAMTSL4 ADGRL3 ADIRF-AS1 AGPAT5 AGR3 AICDA ALDH3B2 ALPP ANGPT2 ANGPTL4 ANKRD20A5P ANKRD33 ANXA6 AOC1 APCDD1 APOD AQP11 ARMCX1 BGN CCK CCN1 CCND2
CD151 CD274 CD320 CD99P1 CDH13 CDH6 CEP85 CHKB-CPT1B CLDN1 CLEC3B CLMN CNKSR1 CNN1 COL11A1 COL4A2 COL5A1 COL6A2 COLEC11 CORO2B CORO6 COX4I2 CPS1 CPZ CRYAB CYTL1
DDX17 DEMA1 DHRS2 ECHDC3 EGFL7 ENDOU ESAM F3 FBLN1 FBLN2 FER1L4 FHDC1 FLJ13744 FMOD FOXD1 FRZB FSCN1 FSTL1 FURIN GABRB3 GDPD5 GGTLC1 GRB7 GSTA3 HAPLN1
HIGD1B HSD11B2 HSP90AA1 HSPA1A HSPA1B HSPA8 HSPH1 IGFBP2 ISM1 KATNBL1 KIAA0040 KISS1 KL LGALS13 LGALS14 LIMS3-LOC440895 LINC00992 LMO2 LMOD1 LOC100128988 LOC100287572 LOC100288985 LOC100507263 LOC646762 LOXL1
LPL LYVE1 MARCKSL1 MEG8 MFSD2A MT-ND6 MTARC1 MUC15 MUCL1 MYH6 MYL9 NEXN NLGN4X NME4 NNMT NOS3 NPIPB5 NRAD1 NTS NXN ODAPH OLFML3 PAMR1 PAPPA PAQR7
PCDHGA6 PCOLCE PCSK5 PDZRN4 PENK PEX6 PHYHIPL PLA2G2A PLAC1 PLAU PLD5 PLEKHH1 PLPP2 PLTP PNP PSCA PSG1 PSG11 PSG2 PTGDS PWWP3B RAD9A RFLNB RHOBTB3 RIPOR2
RNF19B RNF39 SBSPON SDC1 SEMA6A SERPINB2 SIN3B SIRAL2 SLC16A2 SLC16A4 SLC20A1 SLC22A11 SLC52A1 SLC67A1 SNAI2 SPARC SPON2 SPP1 SPX TCF21 THBS1 THSD7A THY1 TIMP2 TLCD5
TM4SF18 TMEM140 TMEM74B TNS4 TRIM25 TRIM40 TWIST1 TXNDC5 UBALD1 UCK2 WNT2 XKRX ZC2HC1A ZDBF2 ZNF117 ZNF468
